Organism: Mus musculus
Source: Enrichr library TF Perturbations Followed by Expression
Set type: genes differentially expressed after knockdown, knockout, mutation or overexpression of the named gene
Resource: http://www.ncbi.nlm.nih.gov/geo/

Up-regulated or higher (161):
Aard Abhd4 Abracl Actb Adh5 Akap12 Akr1a1 Aldh1a1 Amhr2 Anapc5 Appl2 Atp6ap2 Basp1 Bex1 Bex4 C1qbp Capza2 Casp8ap2 Chchd10 Chchd2 Cldn11 Clu Cmas Cnih1 Cox6a1
Cox6b1 Coxfa4 Cst3 Cst9 Ctsl Cyb5a Cyfip1 Dbi Ddx3x Dek Dmrt1 Dstn Dynlt3 Eid1 Eif4a1 Elovl5 Ero1a Fau Fkbp9 Fmr1nb Gcsh Gja1 Glb1l3 Glul Cycs
Gsta4 Gstm2 Gstp1 Hadh Hmgn1 Hprt1 Hsd3b1 Hspa5 Hspa8 Hspd1 Inha Insl3 Itm2c Jund Lamp2 Lamtor1 Lamtor3 Laptm4b Ldhb Lonrf3 Lpar3 Mageb16 Maged1 Marcksl1 Mdh2
Mgst1 Morf4l2 Nckap1 Ndfip1 Ndufa1 Ndufb11 Nfkbia Nme2 Nxf3 Oaz1 P4hb Paip2 Pgrmc1 Ppib Ppp2r1a Prdx1 Prkar2b Ptgr1 Ptma Pwwp3b Qdpr Qpct Rbbp7 Rpl10 Rpl10a
Rpl13a Rpl14 Rpl18a Rpl23 Rpl27a Rpl3 Rpl36a Rpl39 Rpl41 Rpl6 Rpl7a Rpl9 Rplp0 Rplp1 Rplp2 Rps10 Rps12 Rps14 Rps2 Rps20 Rps21 Rps23 Rps28 Rps29 Rps5
Rps8 Rpsa Sar1b Scml2 Selenop Serpina5 Sin3b Slc25a3 Slc25a5 Smpx Snap47 Snhg6 Snhg8 Snx17 Acat2 Sparc Srsf5 Syap1 Syce2 Tab3 Taf7l Tceal9 Tex15 Tipin Tktl1
Tmem255a Tmsb4x Tuba1a Tuba1b Ubc Uba52 Vbp1 Vcl Vim Wasf1 Ywhab

Down-regulated or lower (317):
Agbl5, Glt8d1, Ndufaf3, Sec23a, Smc4, Arl3, Pex13, Hspb9, Ndufb5, Id4, Srp9, Pttg1, Cenpp, Ttc29, Ppid, Trim37, Dynlt2b, Spata33, Ldhal6b, Txnrd3, Ccdc39, Hacd1, Hnrnpll, Hsp90aa1, Mtmr6,
Ddt, Cdc42ep3, Cks2, Ccdc158, Smim8, Psmc2, Cox6b2, Pabpc1, Mpc2, Prps1l1, Matr3, Tmsb10, Lancl2, Pde3b, Ddx39a, Ppia, Cct4, Clgn, Thoc7, Ybx1, Nup88, Mrpl39, Rpl39l, Lrrc34, Ybx3,
Ndufv2, Srp14, Meig1, Sf3b1, Lrwd1, Cox8c, Zmynd10, Pdcl2, Pdhb, Ssh2, Lypd4, Mael, Dkkl1, Piwil1, Efhd2, Spink2, Morn5, Pmpcb, Pgam2, Pld6, Ik, Cox7b2, Slc2a3, Emc2, Slc25a39,
Pom121l2, Mrpl24, Eif3e, Nudt4, Adad1, Cct5, Limd2, Haus1, Pam16, Tbpl1, Spata4, Stard6, Srsf3, Kdm3a, Cenpv, Phkg2, Gkap1, Ezh2, Spata1, Mad2l2, Hsf5, Kiz, Selenow, Hormad1, Spag6,
Donson, Cox7a2, Eif1, Arid2, Sprtn, Sh3glb1, Chmp2b, Ropn1l, Stmn1, H2az1, Hnrnpu, Fyttd1, Ammecr1l, Ift74, Sh3gl3, Stt3b, Sap30, Nup205, Mns1, Rimbp3, Tcp1, Nae1, Ube2t, Mff, Piwil2,
Cetn1, Cep70, Gtsf1, Morn2, Bscl2, Chchd6, Fam229b, Sephs2, Bbof1, Sycp1, Eif5, Fnta, Spa17, H3f3b, Rp9, Ptpn20, Catsperz, Dnajb1, Eif1b, Zfand4, Ppp1r36, Pkig, Upf3a, Dync1i2, Sycp2,
Tex30, Psma8, Stk31, Taf9, Bcap29, Dennd10, Plaat5, Dnah8, Ldhc, Efhd1, Ldha, Setx, Psip1, Psmc3, Lyar, Mlf1, Dlat, Cdc20, Hagh, Pebp1, Ccdc181, Adam5, B3galnt1, Cct6a, Rpa1,
Cct6b, Usp2, Swi5, Ift122, Fbp1, Spcs1, Atp6v1g1, Hspa2, Ccdc38, Phf10, Actr6, Sord, Nphp1, Ddx43, Ciao2a, Asrgl1, Ccp110, Psmc3ip, Pwwp3a, Gstm5, Gsdme, Usp1, Khdrbs3, Rbm46, Lrrc63,
Gk2, Crisp2, Glipr1l2, Eif4a2, Tex12, Srp19, Atxn7l3b, Efcab7, Chrac1, Kpna2, SERF1A, Larp7, Rsph1, Pbk, Hdgfl1, Nol8, Sav1, Dynlrb2, Ccdc89, Mdc1, Nxt1, Snrpe, Cox5a, Cfap36, Cry1,
Syce1, Haspin, Atp6v1d, Acyp1, ADAM3A, Ddx4, Capza1, Tma7, Tsacc, Nop10, Actg1, Cfap97, Ccdc136, Trim27, Cklf, Arl6, Uchl3, Ube2u, Stk33, Gtf2a2, Ccnyl1, Phf7, Ddx25, Calm1, Diablo,
Pcna, Spesp1, Marchf11, Cox6c, Chd1l, Ppp1cc, Ptbp2, Pgp, Ybx2, Slc25a31, ZNRD1ASP, Pdha2, Abhd14a, Calm2, Zc3h14, Ran, Cwc15, Rdh11, Chst1, Gtf2a1l, Rexo2, Ranbp9, Eid3, Uqcrc2, Rbakdn,
Tdrd9, Gramd1c, Adam32, Irak1bp1, Efhc1, Pfn2, Rangrf, Gpr160, Dnajc15, Sycp3, Psma3, Ppp3r2, Mreg, Baz1a, Mdh1b, Shcbp1l, Fam216a, Fabp9, Pdcd5, Smim13, Sucla2, Acot7, Btaf1, Vdac2, Tcfl5,
Adam2, Morf4l1, Cetn3, Dpy19l2, Crybg3, Fignl1, Rnls, Ccnh, Pptc7, Atr, Syce3, Cers3, Csnk2b, Uqcrb, Dis3l, Ndufc1, Ift140

Gene set: MYBL1 KO MOUSE GSE28025 CREEDSID GENE 377
Study: GSE28025
